# NLK knockdown 96h PC3

Organism: Homo sapiens
Source: Enrichr library L1000 Kinase and GPCR Perturbations
Set type: genes differentially expressed after knockdown, knockout, mutation or overexpression of the named gene
Resource: https://clue.io/

Up-regulated or higher (300):
ACOX1, ACTR8, ADAM18, ADAM3A, ADAMTS20, ADAMTS8, ADCY10, ADGRV1, ADH5, ADRA1A, ADRB1, ADTRP, AFF3, AKAP5, ALDOA, AMACR, AMELX, AMOT, ANK1, ARHGAP28, ARHGEF7, ATP1B4, B3GALT5, BMP15, BRDT,
BTF3P11, BTRC, C10orf95, CABP2, CATR1, CBX2, CCDC33, CCDC70, CCT8L2, CDK13, CDKN2A-AS1, CDKN2D, CDX4, CDY1, CFAP43, CFAP68, CFAP74, CHRNA4, CMA1, CNPPD1, CNTNAP3B, COQ7, COQ8B, CPLX2, CPNE7,
CPS1-IT1, CROCCP3, CTAGE1, CUL3, CYP2A7P1, DCAF13, DDR1-DT, DDX4, DIAPH2-AS1, DKFZP434A062, DMPK, DNAH3, DNAI2, DOCK5, DRD3, DUSP13B, EFCAB11, ELOA2, EPN3, ESRRB, ETV3, F2RL2, FAM182B, FAM215A, FAM66D,
FBXO4, FNDC11, FNDC8, FOXD3, FOXE1, FOXN1, FRMD1, FSCN2, FUT1, GABRA3, GABRG3, GBX2, GDAP1, GIPR, GK2, GLE1, GLRA3, GNB5, GNRHR, GOLGA6A, GOLGA8G, GON4L, GP5, GP6, GPR25,
GPR85, GRIN2B, GRIN2D, GRIP1, GRM5, GTPBP10, GUCY2D, HAND2, HCRT, HEYL, HMGB1, HNRNPA2B1, HNRNPA3P1, HOXD12, HR44, HRH3, HRH4, HTR7P1, HYDIN, IFNA10, IFNA16, IFNA2, IFNA21, IFNA4, IFNA5,
IFNA7, IFNA8, IMPG1, INE1, ING1, IRGC, JHY, KCNH6, KCNV2, KIAA0087, KIR2DL1, KIR3DS1, KIR3DX1, KRT36, KRT84, L3MBTL1, LATS1, LBX1, LINC00588, LINC00837, LOC100128640, LOC100505960, LOC145678, LOC1720, LOC257152,
LOC51145, LPAL2, LRIT1, LRRN2, LY6G6E, MAGEB3, MAGEB4, MAGEC3, MAP2K5, MCF2, MGAT4C, MMP26, MORC1, MROH9, MTHFR, MTMR10, MUSK, MVK, MYCT1, NDST3, NDUFAF5, NEURL1, NEUROD4, NFATC4, NIN,
NIPAL3, NR2F6, NUDT7, OBSCN, OR1A2, OR7C1, OR7E24, OR7E87P, PABPC1, PAPOLB, PAQR5, PCNX2, PDE11A, PDPK1, PHAF1, PINK1, PKD1L1-AS1, PLSCR2, POU6F2, PPARA, PPEF2, PPIAL4A, PPP1R3A, PPY2P, PRDM11,
PRKAA2, PRPS1L1, PRR34, PSG1, PSG3, PSORS1C1, PTPRB, PTTG2, RAB40A, RAB9BP1, RAD21L1, RAD52, RARS2, RBMXL2, RGSL1, ROS1, RPL7, RPS16, RPS20, RPS2P45, RPS3A, RS1, SAA3P, SAGE1, SCN8A,
SEC14L3, SEC14L4, SEMA7A, SIKE1, SLC11A1, SLCO1A2, SMG7-AS1, SMIM2, SMNDC1, SNX15, SOX14, SOX30, SP3P, SPACA1, SPATA1, SPATA31F2P, SPICE1, SPN, SPRYD7, SPTLC3, STAMBPL1, SYNGR4, TAF7L, TAS2R9, TBL1Y,
TBX1, TCP10L3, TDRD1, TEF, TEX12, TEX15, TEX41, THADA, TIMM8A, TIPARP, TLL1, TMC7, TMEM94, TNP2, TRHR, TRIM46, TRIM48, TRIM62, TRMT44, TRPC5, TSR2, UBC, UCP1, ULK4, UNC93A,
USP2, USP22, USP49, VAV2, VENTXP1, VHL, VPS50, WNT2B, WNT6, WRNIP1, XYLB, ZBTB33, ZBTB40, ZBTB5, ZFP36L1, ZFP64, ZNF134, ZNF154, ZNF157, ZNF287, ZNF460, ZNF528, ZNF613, ZNF835, ZXDB

Down-regulated or lower (300):
A4GNT ABCD4 ABL2 ACADS ACAP1 ACBD4 ACOX3 ACTG1 ACVRL1 AFF2 AGFG2 AKAP1 ANP32CP APBA2 APBA3 ARL4D ARMC8 ARMCX4 ARSA ASCL3 ASIP ASTE1 B3GAT3 B4GALT7 BCL2L10
BNIP1 BPHL C13ORF41 C1QBP C1QL1 CABP5 CACNA1B CACNA1I CASP10 CCDC40 CCDC57 CCDC71 CCHCR1 CCL24 CCR4 CD4 CD40LG CD44 CD8B CDH22 CEACAM4 CEBPE CELF3 CEMP1 CEP41
CFAP410 CHRNA10 CINP CLEC4A CMKLR1 CNTFR COX11 CPLANE2 CREG1 CRHR1 CRHR2 CRX CRYBA4 CRYGB CST5 CTC1 CTDP1 CTIF CXCR3 CYP2U1 DAPK2 DDX10 DDX28 DHODH DLL3
DOC2B DUS1L EFR3B ELOVL5 ELSPBP1 EMX1 EPM2A ESS2 EWSR1 EXTL1 FAAP24 FAM76A FETUB FLT3LG FOXN3-AS2 GABARAPL3 GAK GCK GDF11 GDNF GFER GNAT2 GNAT3 GPHN GRAP
GTPBP1 H2BC13 H3C11 H4C6 HABP4 HCG9 HMGXB3 HOXC5 HTN1 HTN3 HTRA2 IBTK IFNA6 IGHG1 IGLV6-57 IGSF9B IL5RA INHBC ITFG2 JMJD7 KANSL3 KCNA10 KCNAB3 KCNC2 KDM8
KIF24 KIF25-AS1 KIF26B KLF17P1 KLHL22 KLHL29 KLKB1 KRT83 KRTAP2-4 KRTAP4-7 LAIR1 LGI2 LIMS3 LINC00574 LINC02249 LMAN1L LMF2 LOC100506571 LOC220077 LOC729799 LRCH1 LRP5L LZTR1 LZTS1 MAG
MAGIX MAPK8IP1 MAPKAPK5-AS1 MATN1 MED16 MFNG MGAT5 MOGAT2 MPPED1 MRM1 MTNR1B MYCNOS MYO1E MYOD1 NACA NAGA NCLN NEUROG1 NFKBIB NKX6-1 NMBR NOAZFP NOL12 NOX3 NPFFR1
NPHP1 NPPA NPY2R NRL NSUN7 NUBP2 NUP88 OCLM OPRL1 OPRM1 OR12D3 OR3A3 OSGIN1 OXCT2 PAOX PARP11 PAX1 PBOV1 PCCB PCDHA9 PCDHGA11 PCDHGB5 PCNX1 PCSK6 PDE6H
PHC3 PIGH PIGL PIK3CB PKNOX1 PLA2G2E PLA2G2F PLCB2 PMCH PMCHL1 PMS2P4 POLDIP3 POLG POU6F1 PRDM13 PRDM5 PSMD12 PTCD1 PTGER3 PTGIR QTMAN RAPGEF1 RBFA RBP3 RBPJL
RFX3 RGS12 RNF4 RO60 RPL17 RPL18 RRP1 RRP1B RRP7A S1PR2 SAMD14 SCAND2P SCAPER SCIN SELPLG SEMA6B SEMA6C SGCD SHC3 SIGLEC7 SIGLEC8 SIRPB1 SLC19A4P SLC22A7 SLC34A1
SLC35D1 SLC4A5 SLC66A1 SMR3A SMR3B SNX29 SNX29P2 SOCS1 ST3GAL4 SYT12 TACR1 TAS2R14 TAS2R7 TBC1D2B TBCD TBKBP1 TBX5 TCP10L TDRKH TERT THAP3 TIMM23 TLR7 TLR8 TLX1
TM9SF3 TMEM208 TNFSF12 TNIP2 TOMM40 TRADD TRAF2 TRAF3 TRBC2 TRMO TRMT2A TSPY1 TSR3 TTC17 TUBA3C TUBA8 ULK2 VCPIP1 WSCD2 ZIC4 ZNF442 ZNF536 ZNF549 ZNF550 ZNF614
